# SON KD HUMAN GSE26888 CREEDSID GENE 890 DOWN

Organism: Homo sapiens
Source: ChEA3 benchmark signatures
Content: genes that go down after a single transcription factor is knocked out, knocked down or overexpressed (GEO study)

Genes (322):
ACADVL, ACAT1, ACOT13, ADSL, AK2, AKAP12, AKR1A1, AKR1B1, AKR7A2, ALDH3A1, ALDOA, ALG5, ANKMY2, ANP32B, ANXA2, ANXA2P2, AP2M1, APH1A, APRT, ARL6IP4, ARPC1A, ARPC1B, ARPC5, ASF1B, ASNS,
ATP1B3, ATP5F1A, ATP5F1B, ATP5F1C, ATP5F1D, ATP5MC1, ATP5PD, ATRAID, AURKAIP1, AXL, BABAM1, BAG1, BEX3, BHLHE40, BLVRB, BOLA2, BST2, BTN3A2, BUD23, CAV1, CCDC47, CCDC51, CCT5, CDC123, CDK1,
CDK4, CETN3, CHMP1B, CHMP2A, CIAO2B, CIB1, CKB, COMMD4, COX7B, COX8A, CRELD2, CRIP1, CRTC3, CSNK2B, CSTB, CTSA, CUTA, CXCR4, CYB5R1, CYB5R3, CYC1, DCXR, DDOST, DDT, DDX39A,
DLD, DTL, DUT, DYNLL1, ECHS1, ECI1, ECI2, EDF1, EEF1G, EIF2B2, EIF2D, EIF3CL, EIF3G, EIF3I, EIF3K, EIF6, EMG1, EMP3, ENOSF1, ETFA, FADS1, FAM50A, FANCG, FBL, FEN1,
FIBP, FKBP2, FKBP3, FTH1, FTL, G6PC3, GAPDH, GGCT, GINS2, GMPS, GNG11, GOLGA8H, GPI, GPX4, GRHPR, GSS, GSTK1, GSTM3, GUSB, H1-0, H1-10, H1-2, H2AC6, H2BC12, H2BC12L,
H2BC5, HADHB, HAX1, HDAC1, HINT1, HLA-A, HLA-B, HLA-C, HMGN1, HMGN2, HMGN3, HNRNPAB, HPD, HPRT1, IARS2, IDH3G, IFI30, IGFBP3, IMP3, IMPA2, IMPDH2, ISG15, ITGB3BP, JTB, LIPA,
LSM4, LSM8, MARS1, MCM3, MCM6, MDH1, MDH2, MELK, MGAT4B, MIR1244-3, MLLT11, MRPL15, MRPL17, MRPL40, MRPL57, MTCH1, MTX1, MZT2A, NDUFA13, NDUFA2, NDUFA7, NDUFA9, NDUFAB1, NDUFAF3, NDUFB1,
NDUFB5, NDUFS2, NDUFS3, NDUFS7, NDUFV1, NEAT1, NOP56, NQO2, NUP85, OAZ1, P4HB, PABPC4, PCBP1, PCCB, PCID2, PCLAF, PCNA, PCOLCE, PDCD10, PDHB, PFKM, PFKP, PGD, PHB2, PHGDH,
PIGP, PIH1D1, PIR, PNMA1, POLD2, POLR2G, POP5, PPIA, PPT1, PRDX1, PRIM1, PRMT1, PRSS21, PRSS23, PSIP1, PSMA1, PSMA3, PSMA6, PSMB4, PSMB6, PSMB7, PSMC3, PSMC5, PSMD2, PSMD4,
PSME1, PSME2, PTBP1, QARS, RAD23A, RAD51AP1, RAN, RBBP4, RBBP7, RBBP8, RFC4, RGCC, RHOB, RNASEH2A, RPA3, RPL13AP6, RPL23A, RPL3, RPL36, RPL41, RPS2, RRAGA, RRM1, RRM2, RTN3,
S100A4, S100A6, SAMM50, SCD, SCP2, SDHA, SDHAP1, SDR39U1, SEC11A, SEC13, SELENOT, SF3B5, SGK1, SHMT2, SIGMAR1, SLBP, SLC25A11, SLC25A3, SNRNP25, SNRPD3, SNRPF, SOD1, SPCS1, STUB1, SULT1A1,
SULT1A2, SURF1, TALDO1, TAX1BP3, TBCA, TCEA1, TCEA2, TCEAL4, TCEAL9, TECR, TENT5A, TESC, TFRC, TIMM13, TIMM8B, TMEM106C, TMEM147, TMSB10, TMX1, TOMM7, TRAP1, TRIP13, TRMT5, TSC22D1, TSPAN4,
TSPAN8, TUBA1C, TUBB4B, TUBG1, TUFM, TYMS, UBA1, UBB, UNG, UQCR10, UQCRC1, UQCRC2, UQCRFS1, UQCRQ, UROD, VIM, VPS28, VPS51, VPS72, WDR12, YIF1A, ZWINT
